seneciphylline-2140
Homo sapiens, Harmonizome dataset CMAP Signatures of Differentially Expressed Genes for Small Molecules

Set type: small molecule perturbation
Association: gene-small molecule associations by differential expression of gene following small molecule perturbation
Measurement: gene expression by microarray

Increased expression (100):
RAD51B, ZNF609, ABI3BP, TAGLN3, CYP3A5, HEG1, UBE2I, MXD4, PRKCA, RGS12, SERPINA5, APAF1, ZER1, SNTB2, PTGDS, ZMYND8, IL17RC, RUNDC3B, TRIM62, MAP4, CYTH1, ARHGAP44, C1orf105, CEP68, SPTAN1,
PADI2, PPARD, PRKAR2A, CYTH4, OR2B6, ZNF668, CEACAM6, NNAT, EZH1, WDR59, TSKS, SCAND2P, C19orf73, KCNQ1, ZNF276, CREM, ZCCHC24, TRAF1, FCAR, RIPOR1, FZD3, NEK9, EFR3B, GPR19, TAPT1,
ZNF76, EYA3, BET1L, CRABP2, SH3BP1, SPATA20, IFIT1, COLQ, VSNL1, NXPE3, SH3BP5, DDR1, PYGB, NUP88, MRPS12, CHRNA2, GALC, B9D2, TCP10L3, EFNA4, ADAM28, NOX5, DCAF13, SAMD4A, UPP1,
ABHD6, VAC14, SCAI, CUL5, H4C5, KIAA0319L, ATP13A2, TNFRSF10D, PFKFB4, CASP2, PPP1R12B, HAMP, NLRP1, PHC1, ITGB5, NR4A2, TUBB2A, DNMT3A, TBC1D30, DDAH2, ADM, LMF1, MYL4, APLP2, KLHL36

Decreased expression (98):
A2M ADAMTS5 AHCTF1 APOBEC3C ARHGEF10L ARSB BTBD18 C14orf93 CBX4 CCDC85C CD82 CHRNA9 CIDEC CLN6 CYP17A1 DDX6 DGKG DNAL4 DNMT3B ERCC2 FBP1 FBRS FCGR1A FICD FKBP9
FOXC1 GABRB2 GABRR2 GALNT12 GEMIN8 GIT1 GLCE GNG4 GRINA GRIP2 GSTT1 H4C4 HYAL2 IGF2BP2 INO80D KCNMB4 KDELR1 KHDRBS3 LNPEP LRP5 LRRK1 LY6G6C MACF1 MAGEH1 MED15
MLC1 NCALD NT5DC3 NUDT6 OXTR PEX26 PIK3R2 PLTP PMFBP1 PMP22 PRR4 RAB11FIP5 RAB33A RAB3IL1 RABL6 RHOBTB2 RNF39 RTL10 S1PR4 SCG5 SCGB2A2 SIGLEC15 SLC29A3 SNAI1 SNX29P2
SP4 STAG3 STAG3L4 SUOX TAF15 TEDC2 TGFBRAP1 TM7SF2 TMEM120B TMEM184C TMEM212 TMEM53 TRAPPC14 TRPV1 TTC23 TUT1 UBL4A WASF3 ZFHX2 ZKSCAN3 ZNF185 ZNF749 ZSCAN31
